Organism: Homo sapiens
Source: Harmonizome dataset Carcinogenome Chemical Perturbation Carcinogenicity Signatures
Set type: small molecule perturbation
Association: gene-small molecule perturbation associations by differential expression of gene following small molecule perturbation
Measurement: gene expression by L1000 assay

Increased expression (10):
PPARG WASF3 CETN3 CORO1A NOSIP TMEM176A CD53 WIF1 MYLK HBA1

Decreased expression (5):
- ANXA3 (annexin A3)
- PPIC (peptidylprolyl isomerase C)
- SLC35A1 (solute carrier family 35 member A1)
- GFPT1 (glutamine--fructose-6-phosphate transaminase 1)
- KCNK1 (potassium two pore domain channel subfamily K member 1)

Gene set: CRCGN015_MCF10A_48H:C15
oxyquinoline 11.27 um perturbation at 48 h in MCF10A (Carcinogenome)
